Estrogen-Independent Dietary Conjugated Linoleic GSE94121 1
Mus musculus, Enrichr library RNAseq Automatic GEO Signatures Mouse

Study: GSE94121
Set type: genes differentially expressed between conditions of a GEO RNA-seq study

Up-regulated or higher (250):
2310022A10Rik 2700099C18Rik 5031439G07Rik Abcg1 Actb Actg1 Adam23 Adam8 Adcy7 Akr1a1 Amz1 Ankle1 Anln Anxa4 Ap2m1 Ap2s1 Apobec1 Aprt Arhgap11a Arhgap22 Arhgap25 Arhgap9 Arhgef39 Arl6ip5 Arpc1b
Arpc2 Arpc4 Arpc5 Asf1b Aspm Atf3 Atp5if1 Atp6v0a1 Atp6v0c Atp6v0d2 Atp6v1b2 Atp8b4 Aurka Aurkb Bex3 Birc5 Blvra Blvrb Brca1 Bub1b Cacna1a Cadm1 Capg Cass4 Cbr3
Ccna2 Ccnb2 Cd300a Cd300c2 Cd300lb Cd52 Cd63 Cd68 Cd72 Cd83 Cdc20 Cdca3 Cdca5 Cdca8 Cdk1 Cenpa Cenpe Cenpi Cfl1 Cip2a Ckap4 Ckb Cks1b Clec12a Clec4a2
Clec4b1 Clic1 Cln8 Clta Cmtm3 Cndp2 Coro1c Coro2a Cotl1 Creg1 Crip1 Csf2ra Cstb Ctsa Cyba Cyth4 Daglb Degs2 Depdc1b Diaph3 Dlgap5 Dnase1l1 Dok2 E2f1 Efemp2
Efhd2 Egr2 Emp3 Erp29 Esd Evl Fcer1g Fen1 Fignl1 Folr2 Foxm1 Ftl1 Gdf15 Gla Gpx1 Grb2 Gusb H2-DMa H2ax H2az1 Hat1 Haus8 Hk3 Hmga1b Hmmr
Hprt1 Ifi30 Igf2bp2 Il1rn Il3ra Il7r Incenp Iqgap3 Irf5 Itgax Jpt1 Kcnab2 Kif20a Kif22 Kif23 Kif2c Kifc1 Knstrn Lgals3 Lgmn Lig1 Lipa Lpxn Lrrc25 Lrrfip2
M6pr Mad2l1 Matk Mcm3 Mcub Melk Metrnl Mllt11 Mmp12 Mthfd2 Myo1f Myof Nans Nceh1 Ndc80 Neil3 Nme1 Ear2 Nuf2 Nusap1 Ostf1 P2ry6 Pbdc1 Pcna Peg10
Pfn1 Phf19 Pimreg Pkmyt1 Pld3 Plekho1 Plekho2 Plk1 Prc1 Prdx1 Prdx4 Prr11 Psma1 Psma5 Rab3il1 Rab7b Racgap1 Renbp Rfc5 Rgs10 Ripk3 Rnh1 Rrm1 S100a4 Sec22b
Sec61b Sec61g Serpinb6a Sh3bgrl3 Sh3bp2 Shcbp1 Siglec15 Sirpa Skp2 Slamf9 Slc15a3 Slc37a2 Lat2 Smap2 Smc2 Snx5 Snx8 Spc24 Spc25 Spdl1 Spi1 Sqstm1 Srxn1 Stap1 Surf4
Tacc3 Tk1 Tmem106a Tmsb4x Tnfrsf11a Tnip3 Lcp1 Tpcn2 Tpm3-rs7 Tpx2 Trem2 Troap Tspan33 Tubb5 Txn1 Tyrobp Uap1l1 Ube2c Ube2s Ucp2 Vat1 Wdr1 Zfand2a Zranb3 Zwilch

Down-regulated or lower (250):
4833439L19Rik, A530016L24Rik, Aatk, Abcd2, Ablim3, Acacb, Acad10, Acadsb, Acp5, Acp6, Acsm3, Acss3, Adgrf5, Adhfe1, Adipoq, Afap1l1, Afdn, Agmo, Ahcyl2, AI464131, Akt2, Aldh2, Aldh4a1, Aldh5a1, Aldh6a1,
Amotl1, Amy1, Angpt1, Ankef1, Ankrd46, Aoc3, Apcdd1, Aplp2, Apol6, Arhgap29, Arhgef28, Art3, Atp2b4, BC067074, Bche, Bckdha, C1qtnf9, Ca3, Ca5b, Ca7, Card10, Ccni, Cdh13, Cdh5, Cdo1,
Ces1d, Chdh, Chn1, Cib2, Clic5, Clpb, Coq8a, Coq9, Coxfa4l2, Cpped1, Ctdspl, Ctif, D2hgdh, D3Ertd751e, Dab2ip, Dag1, Dcaf11, Dcst2, Dgkd, Dhdh, Dhtkd1, Dnajc28, Dpyd, Ece1, Enpp2,
Enpp5, Entpd2, Epas1, Epm2a, Epn2, Etl4, Fmo1, Foxo4, Fry, Fyco1, Galm, Ganc, Gcdh, Gdpd5, Gid4, Glb1l2, Gnpat, Gpc4, Gphn, Gpt2, Gsn, Gstk1, Gstz1, Gtf2i, Gys1,
Heyl, Hibch, Hnmt, Hsd11b1, Hspa12b, Iqsec1, Iqsec3, Isoc1, Isoc2a, Itga1, Ivd, Jag2, Kcnk2, Kdr, Kdsr, Kif26a, Kifc2, Klb, Klf15, Klhdc7a, Kyat3, L2hgdh, Laptm4b, Ldhd, Lgals12,
Lonp2, Lrba, Lrrc24, Macrod1, Maob, Mc2r, Mcam, Mccc1, Mccc2, Mfn2, Mfng, Mical3, Miga2, Mme, Mmp15, Mmut, Mprip, Msi2, Msrb3, Mtus1, Myo10, Myo1d, N4bp3, Napepld, Notch4,
Nrg4, Ntrk2, Ntrk3, Nudt12, Osbpl1a, Oxsm, Pald1, Palmd, Pank1, Papss2, Pcca, Pccb, Pcdh1, Pcx, Pde1a, Pdha1, Pdk1, Peli2, Phyh, Pik3cb, Pink1, Pitpnm2, Plaat3, Plcb4, Plin1,
Plpp6, Pm20d1, Pnpla2, Podn, Ppip5k1, Ppm1b, Ppp2r1b, Prkar2b, Ptgr2, Ptpn14, Ptprm, Pxdn, Pxmp2, Tns1, Pygb, Pygl, Rab34, Ralgapa2, Rasl12, Raver2, Rbms2, Rgs5, Sdha, Septin4, Serpina3c,
Sh3bp5, Sh3glb1, Sh3glb2, She, Sik2, Slc22a23, Slc22a3, Slc25a19, Slc25a23, Slc2a4, Smoc1, Smoc2, Sntb1, Sort1, Srr, Sspn, Stard13, Suclg2, Sucnr1, Sult1a1, Sun1, Sun2, Suox, Tanc1, Tbc1d4,
Thap12, Thrb, Tie1, Tjp1, Tln2, Tmem143, Tmem179, Tmem50b, Tmem94, Tmt1a, Tprg1l, Trf, Trpv1, Tspan7, Ubxn2a, Uck1, Ucp3, Utrn, Vegfa, Vegfb, Vnn3, Wwc2, Zbtb4, Zc3h7b, Zfyve9
